Gene list: CPC014 HT29 6H-hy-10518-10.0
Species: Homo sapiens
Database: Enrichr library LINCS L1000 Chem Pert
Set type: genes differentially expressed after treatment with a drug or compound
Resource: https://clue.io/

Up-regulated or higher (67):
ITSN1, ITGB5, NR0B1, ZBTB24, PTPN22, FPGS, NPY, NRP1, CARMIL1, IER3IP1, JAG1, RASA1, IFI44L, TM4SF1, PPFIBP2, TCF7, NOS2, PLGRKT, LEPR, DCAF11, IGFALS, TCF12, ID4, PNLIPRP2, PRR16,
IFT81, NR0B2, NOTCH2, PARD3, ID3, NFIB, KCNA3, ECPAS, ST8SIA3, RENBP, ZNF821, AP2B1, KCTD7, TAF1D, L1CAM, ZKSCAN4, LGR4, ITIH4, IGF2R, NRP2, DOCK6, ITGA2B, IL22RA1, HSPA1L, IFNGR1,
PPIA, TG, ACSF2, ATP6V0A1, IQCH, F3, YIPF1, SHTN1, KCNJ12, PPIB, MSX1, CEP72, ZFAND5, COL4A3, CDC14A, UCP3, PRR14L

Down-regulated or lower (123):
- DENR (density regulated re-initiation and release factor)
- DAXX (death domain associated protein)
- GOSR2 (golgi SNAP receptor complex member 2)
- MAPKAPK2 (MAPK activated protein kinase 2)
- ESS2 (ess-2 spliceosome associated protein)
- AKR1C1 (aldo-keto reductase family 1 member C1)
- EDA (ectodysplasin A)
- ALX3 (ALX homeobox 3)
- ELAC1 (elaC ribonuclease Z 1)
- CORO1A (coronin 1A)
- LPGAT1 (lysophosphatidylglycerol acyltransferase 1)
- GOSR1 (golgi SNAP receptor complex member 1)
- COL9A2 (collagen type IX alpha 2 chain)
- DUS2 (dihydrouridine synthase 2)
- TSR3 (TSR3 ribosome maturation factor)
- PLSCR3 (phospholipid scramblase 3)
- KHDC4 (KH domain containing 4, pre-mRNA splicing factor)
- MNAT1 (MNAT1 component of CDK activating kinase)
- HDAC6 (histone deacetylase 6)
- STAT5B (signal transducer and activator of transcription 5B)
- DNAJA3 (DnaJ heat shock protein family (Hsp40) member A3)
- KLF9 (KLF transcription factor 9)
- FKBP4 (FKBP prolyl isomerase 4)
- AMDHD2 (amidohydrolase domain containing 2)
- AURKA (aurora kinase A)
- PTK2B (protein tyrosine kinase 2 beta)
- SOX11 (SRY-box transcription factor 11)
- PVRIG (PVR related immunoglobulin domain containing)
- FOXG1 (forkhead box G1)
- ICAM1 (intercellular adhesion molecule 1)
- CTRL (chymotrypsin like)
- HSF1 (heat shock transcription factor 1)
- BHLHE40 (basic helix-loop-helix family member e40)
- CAMK1G (calcium/calmodulin dependent protein kinase IG)
- AGPS (alkylglycerone phosphate synthase)
- AICDA (activation induced cytidine deaminase)
- ABCF1 (ATP binding cassette subfamily F member 1)
- ESR1 (estrogen receptor 1)
- KLHL21 (kelch like family member 21)
- EED (embryonic ectoderm development)
- SH3BP5 (SH3 domain binding protein 5)
- CTF1 (cardiotrophin 1)
- HROB (homologous recombination factor with OB-fold)
- APPBP2 (amyloid beta precursor protein binding protein 2)
- CA7 (carbonic anhydrase 7)
- GNPDA1 (glucosamine-6-phosphate deaminase 1)
- ANGPTL2 (angiopoietin like 2)
- NPRL2 (NPR2 like, GATOR1 complex subunit)
- DCPS (decapping enzyme, scavenger)
- GRB10 (growth factor receptor bound protein 10)
- HCG4B (HLA complex group 4B)
- ZNF586 (zinc finger protein 586)
- COL8A1 (collagen type VIII alpha 1 chain)
- ASMT (acetylserotonin O-methyltransferase)
- CYBB (cytochrome b-245 beta chain)
- BIN3-IT1 (BIN3 intronic transcript 1)
- APEH (acylaminoacyl-peptide hydrolase)
- DCP1A (decapping mRNA 1A)
- ABCD2 (ATP binding cassette subfamily D member 2)
- EIF5B (eukaryotic translation initiation factor 5B)
- PCM1 (pericentriolar material 1)
- CROCC (ciliary rootlet coiled-coil, rootletin)
- BNIP3L (BCL2 interacting protein 3 like)
- GJB1 (gap junction protein beta 1)
- TIMP2 (TIMP metallopeptidase inhibitor 2)
- FCHSD2 (FCH and double SH3 domains 2)
- HNRNPH2 (heterogeneous nuclear ribonucleoprotein H2)
- CREB3L1 (cAMP responsive element binding protein 3 like 1)
- DDIT4 (DNA damage inducible transcript 4)
- PAK6 (p21 (RAC1) activated kinase 6)
- GABRE (gamma-aminobutyric acid type A receptor subunit epsilon)
- CHRNG (cholinergic receptor nicotinic gamma subunit)
- PSMD2 (proteasome 26S subunit ubiquitin receptor, non-ATPase 2)
- AUH (AU RNA binding methylglutaconyl-CoA hydratase)
- STAT3 (signal transducer and activator of transcription 3)
- CCDC40 (coiled-coil domain 40 molecular ruler complex subunit)
- DNAI2 (dynein axonemal intermediate chain 2)
- ALOX12 (arachidonate 12-lipoxygenase, 12S type)
- CCT8 (chaperonin containing TCP1 subunit 8)
- CYP27B1 (cytochrome P450 family 27 subfamily B member 1)
- HIKESHI (heat shock protein nuclear import factor hikeshi)
- AOAH (acyloxyacyl hydrolase)
- CYP20A1 (cytochrome P450 family 20 subfamily A member 1)
- AOX1 (aldehyde oxidase 1)
- SGCB (sarcoglycan beta)
- BTC (betacellulin)
- ADAMTS7 (ADAM metallopeptidase with thrombospondin type 1 motif 7)
- IQGAP1 (IQ motif containing GTPase activating protein 1)
- GOLPH3L (golgi phosphoprotein 3 like)
- SKIC2 (SKI2 subunit of superkiller complex)
- RHOV (ras homolog family member V)
- ARPC2 (actin related protein 2/3 complex subunit 2)
- COQ8A (coenzyme Q8A)
- METRN (meteorin, glial cell differentiation regulator)
- ABCA6 (ATP binding cassette subfamily A member 6)
- NNT (nicotinamide nucleotide transhydrogenase)
- PSME2 (proteasome activator subunit 2)
- C2 (complement C2)
- DCAF8 (DDB1 and CUL4 associated factor 8)
- CCN2 (cellular communication network factor 2)
- FLOT1 (flotillin 1)
- AASDHPPT (aminoadipate-semialdehyde dehydrogenase-phosphopantetheinyl transferase)
- EIF4A1 (eukaryotic translation initiation factor 4A1)
- PUM2 (pumilio RNA binding family member 2)
- SLC35A1 (solute carrier family 35 member A1)
- P4HTM (prolyl 4-hydroxylase, transmembrane)
- SMNDC1 (survival motor neuron domain containing 1)
- SLC25A16 (solute carrier family 25 member 16)
- CASP3 (caspase 3)
- JMJD6 (jumonji domain containing 6, arginine demethylase and lysine hydroxylase)
- DAP (death associated protein)
- SLC52A1 (solute carrier family 52 member 1)
- CHIC2 (cysteine rich hydrophobic domain 2)
- CCNT2 (cyclin T2)
- ASB1 (ankyrin repeat and SOCS box containing 1)
- CAPNS1 (calpain small subunit 1)
- NUSAP1 (nucleolar and spindle associated protein 1)
- SESN1 (sestrin 1)
- ACTB (actin beta)
- GDNF (glial cell derived neurotrophic factor)
- DHRS2 (dehydrogenase/reductase 2)
- DEPDC5 (DEP domain containing 5, GATOR1 subcomplex subunit)
- JADE2 (jade family PHD finger 2)
